Gene list: Spontaneous Single-Copy Tp53 Markedly GSE70874 1
Species: Homo sapiens
Database: Enrichr library RNAseq Automatic GEO Signatures Human
Study: GSE70874
Set type: genes differentially expressed between conditions of a GEO RNA-seq study

Up-regulated or higher (250):
ABCA1, ACOT9, ADAMTS20, ADAMTS8, ADSL, AMMECR1, ANKRD13B, ANKRD33B, AP1S2, ASB9, ATP5F1E, ATP8A1, B3GALT5, BEND4, BEX1, BEX5, BMAL2, BNC2, BRSK2, C6orf132, CALN1, CAMKV, CCNE1, CCT3, CD24,
CDC50B, CDCA7L, CDK14, CECR2, CGN, CHRDL1, CKMT1A, CKMT1B, CLC, CLDN7, COX7C, CTPS2, CTTNBP2, CXCL5, DAAM2, DCUN1D5, DOCK4, DPYSL2, DPYSL3, DUSP16, DUSP23, EBPL, ECPAS, EIF2AK4, EIF2S3,
ELAVL2, EPB41L4B, EPCAM, ERRFI1, ERVMER34-1, ESRP1, ESRP2, ESYT3, FAM124A, FAM131B, FAM171B, FARSB, FBXO25, FHL2, FKBP4, FLI1, FLT1, FOXN3, FOXO1, FZD5, GABRA5, GDA, GDAP1, GLDC, GNA14,
GPM6B, GPR160, GPR176, GRHL2, GRIA4, GRIK2, GRTP1, HELZ, HIVEP2, HLA-DPB1, HLA-DPB2, HOMER2, HSP90AA1, ICA1L, ICMT, IGF2BP1, IQSEC2, ITPR2, JADE1, JAG1, JARID2, JMJD1C, JUN, KCNN2, KCNS3,
KLHL15, KPNA2, KRTCAP3, L1TD1, LAD1, LARP1, LDHA, LMO4, LPL, LRIG1, LRRN1, MAL2, MAP7, MARVELD3, MBP, MED14, MEST, METTL13, MID1, MOB3B, MT1F, MT1X, MTX3, MYCN, MYLIP,
NAP1L6P, NAT10, NETO1, NME1, NNAT, NOP56, NREP, NXT2, OFD1, OSBPL10, PA2G4, PARP1, PCDH1, PCDHB3, PDK3, PDZD4, PEAK1, PEBP1, PF4, PHC1, PHLPP1, PIM2, PKP2, PLEKHA7, PODXL,
POLA1, POLR3G, PPP2R2B, PPP3CA, PRDM14, PRDX4, PRIM1, PROM1, PROSER1, PRPS1, PRPS2, PRRG1, PTPRB, QSER1, RAPGEF5, RASGRF2, RASL11B, RBBP7, RBFOX3, RBPJ, RFLNB, RP11-701H24.9, RPL22, RRP1B, RUVBL1,
SAMHD1, SCAMP5, SCG2, SCG3, SEPHS1, SGK1, SGMS1, SHANK2, SHISA3, SLAIN1, SLC16A9, SLC1A6, SLC22A23, SLC23A2, SLC35A2, SLC39A14, SLCO4A1, SMAD7, SMG8, SMPDL3B, SNRPN, SNTG2, SORBS2, SORT1, SPATA13,
SPINT1, ST14, ST7, SYAP1, SYT9, TCEAL2, TCEAL3, TCEAL4, TCP1, TENT5B, TERF1, TFCP2L1, TFE3, THBS4, THUMPD3, TIMMDC1, TLE1, TMEM106C, TMEM131L, TMEM178A, TMEM178B, TMT1A, TNFSF11, TOMM6, TOMM7,
TOX, TRAPPC2, TRBC2, TRIB1, TRIM24, TRIM25, TRIML2, TSHZ3, TSLIG3A, TTC23L, TXLNG, UBR5, USP44, USP9X, VSIG10, ZBED10P, ZDHHC22, ZDHHC23, ZNF398, ZNF462, ZNF558, ZNF560, ZNF589, ZNF860, ZXDB

Down-regulated or lower (250):
ACAT2, ACSS2, ACSS3, ADAM19, AKAP13, ALDH3A2, AMIGO2, ANP32B, APLNR, ARHGAP40, ARK2C, ASNS, ASXL1, ATP2B4, BACE2, BBS9, BCAR3, BCHE, BDKRB2, BMPR2, BNIP3, CAMK2D, CASP10, CCDC90B, CCNG1,
CDA, CDH2, CDHR1, CDKN1A, CDKN1B, CENPI, CHST2, CMBL, CNTFR, CNTNAP2, COL5A2, COLGALT2, COMMD7, CPT1A, CRABP2, CTD-2311M21.2, CUX1, CXCL12, CYB5B, CYP11A1, CYP1B1, DAB1, DACT1, DAPK1, DCBLD1,
DDB2, DDIT4, DHCR24, DIPK2A, DISP1, DMD, DSEL, DTWD2, DUSP4, EIF4A1, ELK3, EOGT, EPB41L5, EPHX1, EPOP, ERG28, F2RL1, FADS1, FAM174B, FAT4, FBN1, FDFT1, FDPS, FKBP14, FKBP9,
FLRT2, FST, FXR2, FYTTD1, FZD1, GADD45A, GBE1, GCNT1, GDF3, GJA5, GLIPR1, GLIPR1L1, GLS, GMPR, GNAL, GPR37, GRPR, GSC, HEG1, HES1, HMGCS1, HOMEZ, HRC, HSD17B7, IER3,
IFITM1, IFRD1, IL17RD, INPP5D, INSIG1, ITGA5, JAKMIP2, KCNA5, KLF12, LAMB1, LDB2, LIX1L, LONRF1, LRP8, LRRC37A11P, MAGEB17, MAML3, MANF, MAP1B, MARCHF8, MATN3, MBNL3, MCC, MEIS3, MFAP3L,
MFAP4, MGST2, MIMS2, MIXL1, MMP2, MPZL1, MSMO1, MYCL, MYORG, NBPF9, NDRG2, NHLH2, NKD1, NKX1-2, NODAL, NOL4L, NPAP1, NQO1, NSDHL, P3H2, PCDH10, PCDH20, PCDHGA10, PCDHGB6, PCDHGC3,
PCDHGC4, PDGFRB, PDP2, PGM1, PHLDB2, PHTF1, PIK3CB, POLR2A, PPP1R3B, PREP, PRKD3, PRXL2A, PSAT1, PTMS, PTPRG, QPCT, RAP2A, RAP2B, RBP1, RCN1, RET, RETSAT, RGMB, RHOB, RNF122,
RNF19A, RNF43, RPL22L1, RPS27L, RYR2, S1PR3, SALL3, SAMD3, SC5D, SEMA4G, SERPINE2, SERPINI2, SESN3, SH3PXD2A, SIPA1L2, SLC22A15, SLC22A3, SLC39A8, SLC9A9, SLCO4C1, SLFN5, SLIT2, SLITRK5, SNCA, SNX16,
SOAT1, SP8, SPCS3, SPRY2, SSXP10, STARD4, SUSD6, SYNE1, TBC1D2, TEP1, TES, THBS2, TIAM1, TIPARP, TM9SF4, TMEM97, TMTC2, TNC, TNFRSF10A, TNFRSF10B, TNFRSF10C, TPX2, TRIM36, TRPC4, TSC22D3,
TSPAN12, TSPAN18, TSPYL3, TTC3, TTC39B, TUBA1A, TUNAR, TYMS, USP3, VAMP8, VANGL1, VWA5A, WARS1, WLS, WNT3, WNT5B, YBX2, ZEB1, ZEB2, ZHX2, ZMAT3, ZNF516, ZNF608, ZNF702P, ZNF804A
